# Geminin Hox Pattern Limb GSE143211 1

Organism: Mus musculus
Source: Enrichr library RNAseq Automatic GEO Signatures Mouse
Set type: genes differentially expressed between conditions of a GEO RNA-seq study

Up-regulated or higher (250):
4930447C04Rik, 4933428G20Rik, 5031439G07Rik, Abracl, Acot1, Adarb2, Adrm1b, Aen, Akirin1, Akirin2, Akr1b10, Alg9, Ano3, Atg3, Atp1b3, Atp23, Atp5me, Atp5mf, Aven, B230217C12Rik, Bag1, Basp1, Bax, Baz1a, Bckdhb,
C1qbp, Carnmt1, Ccna2, Ccnd1, Ccne1, Ccng1, Ccs, Cd276, Cd302, Cd59b, Cda, Cdc25a, Cdc42se1, Cdk9, Cdkn1a, Cenpw, Cfap95, Chrna1, Cited4, Ckap4, Clptm1l, Cnn2, Col27a1, Col4a1, Col4a2,
Cotl1, Cox16, Cpne5, Cryl1, Csnk2a2, Ctsf, Cyba, Cyp27a1, Cyrib, D630023F18Rik, Dcun1d5, Dcxr, Ddit4l, Dlc1, Dynll1, Echdc2, Eda2r, Efhd2, Ei24, Eif2b5, Eif3b, Eif3f, Eif4ebp3, Etnk2, Ets2,
Faf1, Fam98b, Fbxl21, Fkbp11, Fnta, Gars1, Gga2, Glrx5, Glud1, Gm11914, Gm13292, Gm14410, Gm20656, Gm20657, GM20721, Gm29216, Gm4332, Gm4540, Gm8355, Gmip, Gng11, Gopc, Gpc5, Gspt1, Gstm5,
Gsto1, Gstp1, Hgsnat, Hnrnpab, Hnrnpd, Hp, Hsp90aa1, Hspa1b, Hspa4, Hsph1, Ifitm3, Imp3, Immp2l, Inka2, Insl6, Bri3, Kcnmb1, Kdm1a, Klhl17, Lactb, Lamp1, Laptm4b, Lars2, Lbx1, Letm1,
Lrrc59, Lsp1, Ly6c1, Ly6e, Magohb, Manf, Map3k20, Mapkapk2, Marchf5, Memo1, Mettl9, Micos10, Mmd, Mogat1, Mrpl3, Mrpl32, Mrps30, Mtcl1, Ndufaf2, Nherf2, Nhs, Nme2, Noc2l, Nop9, Nsg1,
Nt5dc2, Nudt4, Nxn, Odc1, Olfm1, Orai1, Pabpc1l, Pabpn1, Pcbp1, Pclaf, Pgls, Phlda3, Pip4k2a, Pitpna, Polr2k, Popdc1, Ppib, Ppil3, Ppp1cc, Ppp2ca, Prmt3, Prpsap1, Psenen-ps, Psmb4, Ptpn18,
Ptprg, Pttg1, Pus1, Pycr3, Rab2a, Rab5if, Rad23b, Rae1, Rala, Raly, Rbfa, Rbms1, Rcn1, Reep5, Rhod, Rilpl1, Riox1, Rnf11, Rnf130, Rpl17-ps9, Rps2-ps10, Rragc, Rras2, Rrbp1, Rrs1,
Sec63, Senp3, Sesn2, Sipa1, Slc39a14, Slirp, Smap2, Smim26, Smyd2, Srsf9, Ssr4, St7, Stk39, Strap, Svbp, Sys1, Tbc1d13, Thyn1, Timm10b, Timp1, Tlnrd1, Tmem100, Tmem126a, Tmem165, Tomm70a,
Traf4, Trim27, Trim28, Trp53rka, Tsc22d4, Tusc2, Txndc5, Ube2c, Ube2o, Ubqln1, Unc119, Uqcrq, Ush1c, Usp39, Vasp, Vkorc1, Xbp1, Ybx1, Yy1, Zfand5, Zfp345, Zfp365, Zfp622, Zfp965, Zmat3

Down-regulated or lower (250):
Hnrnpa1, Kat5, Gas2l3, Zbtb14, Pdcd4, Zfp696, H2ac18, Alkbh5, Racgap1, Iqgap1, Prc1, Gpat4, Nxt2, Cit, Gm8783, Zfp180, Hsdl1, Gm28230, Ndufab1-ps, Nsl1, Tmprss13, Stxbp3, Fbxo38, Rpl27rt, Thg1l,
Tradd, Tmem265, Zfp970, Nudt15, Pan3, Ifit2, Hbp1, Hbs1l, Mcmbp, Rbm22, Zfp445, Cdc23, Rap2b, Ints7, Tada1, Capza1, Slc2a12, Ccne2, Fv1, Phactr2, Sirt6, Pdpn, Cbfa2t2, Hsf2, Gtf2a1,
Tspan12, Hnrnph2, Hnrnpk, Spry2, Rnf167, Azin1, Ltap1, Fancb, Med1, Ilf3, Zfp952, Arhgap44, Kdm6b, Ddhd2, Prx, Lrrc8a, Cyp39a1, Ncapg, Taf8, Lhx9, Poll, Ing3, Prune2, Epb41l5, Usp37,
Meis1, Arfgap2, Micu3, Cdc7, Lca5, Ankrd46, Rnf185, Lyrm4, Spg11, Sdc4, B4galt3, Rbmx, Gpr37, Pot1a, Pcdhgb6, Zbtb38, Ccpg1, Inpp5k, Ncoa4, Gatad1, Brd8, Fadd, Sesn1, Mrtfb, Mapda,
Kif2c, Pxylp1, Wtap, Nudt10, Klf13, Acot2, Jpt2, Ckap2l, Kif22, Pja1, Cdkn1b, Seh1l, Zfp263, Cbx3, Schip1, Prr14, Kif20a, Cdan1, Zfp367, Slc24a5, Ndc80, Txnl4b, Paip1, Rbm15, Sfxn5,
Zscan26, Gm4202, C9orf72, Dpysl2, Sass6, Nmt2, Fbxo46, Tbc1d15, Kat7, Gm4034, Arglu1, Sephs2, Gm9797, Pnrc2, Cdc25c, Gas1, Msi1, Orc3, Zfp110, Fto, Ppp2r5c, Gnb1, Gm15801, Nsd3, Gsk3b,
Vps26a, Idh1, Ip6k2, Dph6, Supt20, Srp54a, Cnot2, Zkscan5, Sod1, Slc9a8, Tmem170b, Mlst8, Zc3h3, BC025920, Cog2, Lysmd3, Pias3, Rpgrip1, Dusp3, Ift46, Mtif2, Gsdme, Zfp62, Pold3, Nup107,
Nr2f2, Hacl1, Gm4617, Ywhae, Top3a, Pcif1, Atg12, 4930503L19Rik, Fignl1, Insig1, Ywhaz, Lclat1, Dedd, Stard8, Nras, Rhno1, Gigyf1, Gmnn, Kmt2d, Tmem254, H3c1, Suv39h1, Ppp1r16b, Pfas, Gm42715,
Spop, Dazap2, Erdr1x, Stra6, Gdpd1, Maged1, Zscan22, Wdr13, Tmem263, Sec23ip, Tacc1, Cnnm4, Smim14, Ints10, Yod1, Csde1, Inpp5f, Zfp41, Srpk1, Cpsf7, Kyat3, Frat1, Dpf2, Lrrc58, Bcl2l1,
Gm13722, Hgs, Klhl24, Rnf14, Copg1, Hcfc2, Hmgcs1, Tubb5, 4933415A04Rik, Ado, Per3, Lrrc40, Asah1, Ncaph, Carf, Kdm8, Ncam1, Pdp2, Bub1b, Ddi2, Casp2, Matcap1, H2ac20, Rnf6, Cnpy4

Study: GSE143211
